JAK1.JAK2.JAK3 LJP002 MDAMB231 24H:BRD-K87737963-001-02-9:10
Homo sapiens, KEA3, L1000FWD kinase drug targets library

Content: genes that change under drugs that target the kinase (L1000)

Genes (445):
ABCA2 ABCC3 ABCC4 ABHD4 ACAT2 ACOX2 ACTA2 ACTN1 ADA ADAM19 ADAM8 ADD3 AEBP1 AGRN AKAP12 AKR1B10 AKR1C3 AMDHD2 AMIGO2 AMPD3 ANKHD1 ANKRD6 ANO1 ANXA10 ANXA6
ANXA9 AP2B1 APOD ARAP1 AREG ARHGEF2 ARL4C ARPC1B AZGP1 BAMBI BAZ1A BCCIP BCHE BCL10 BEX1 BID BLTP1 BST1 BST2 CA12 CALML5 CAPG CARS1 CASP2 CAT
CBS CCN3 CCNB2 CD24 CD320 CD55 CDC25A CDC42 CDCA4 CDKN2C CEACAM1 CENPF CENPN CENPU CEP55 CERS2 CES1 CFI CGRRF1 CHST1 CHST2 CITED2 CLC CLCA2 CLCA4
CLDN3 CLEC2B CLIC4 CLU COL10A1 COL13A1 COL18A1 CP CPVL CRABP1 CRK CRMP1 CSRP2 CST3 CTBP2 CTNNAL1 CTSE CTSK CXCL10 CXCL11 CXCL14 CXCR4 CYP3A5 CYP4B1 DBN1
DDX21 DDX3Y DEGS1 DLK1 DMD DNAJB6 DNAJC12 DNTT DPYSL3 DUSP3 DUSP4 DUSP6 DYNLT3 EFEMP1 EFNB2 EGFR EIF1AY EIF4A1 EIF5 ELOVL1 EMP1 EMX2 ENO1 ENO2 ENPP1
ENPP2 ENSA EPAS1 EPN2 ERG ETV1 F12 FABP6 FABP7 FADS2 FBLN5 FCN1 FEZ1 FEZ2 FGFR4 FGL2 FKBP5 FLRT2 FOLR1 FOXO1 FST FTH1 FXYD3 GARRE1 GCLC
GLOD4 GLUL GNA11 GPC3 GPNMB GPX3 GSN GYG1 H1-2 H2AZ2 H2BC12L H2BC8 HAUS7 HBB HCP5 HERC6 HERPUD1 HEY1 HIC2 HLA-DQA1 HMGA1 HMGCS2 HMGN2 HMGN3 HOXC6
HSPA1A HSPA2 HSPD1 ID4 IFI27 IFI44 IFI44L IFI6 IFIT1 IFT57 IGFBP3 IGHD IGHM IGKV1-5 IGKV4-1 IGL IGLJ3 IL13RA1 IL1A IL1R2 IL27RA INSIG2 INTS6 IRS2 ISG15
ITM2A ITPR3 ITPRID2 JCHAIN KCNN4 KCTD12 KHDRBS3 KIAA0753 KIF13B KIF14 KIF20A KIF3C KLF4 KRT14 KRT81 KYNU LAMP1 LGALS3 LGALS3BP LGR5 LHFPL6 LTF LYPLA1 MACF1 MAGEA3
MAGEB2 MAGED2 MAN1A1 MANSC1 MAP4K4 MAPK13 MBD2 MCUR1 MEG3 MFAP5 MGMT MID1 MINDY1 MINK1 MKI67 MLPH MMD MME MMP1 MMP7 MPRIP MRTO4 MSH6 MST1R MTMR11
MTUS1 MUC5B MX1 MX2 MYB MYOF N4BP2L2 NAA15 NAB1 NACC2 NAP1L1 NARS2 NEBL NEK2 NELL2 NES NET1 NFIB NIBAN1 NKX2-2 NPEPL1 NPM1 NPTX2 NR2F2 NR2F6
NSDHL NTAQ1 NTS NXN OAS1 OAS2 OAS3 OASL OBSL1 ORC3 OSR2 OXTR P3H2 P4HA2 PAWR PBX3 PCK1 PCK2 PDCD2 PDZK1IP1 PELI2 PHLDA1 PIEZO2 PIK3C2B PITPNC1
PJA2 PLA2G2A PLAT PLAU PLEKHJ1 PLK1 PLXNB3 PMEPA1 PMM2 POLE2 POLR2K PON2 PPIB PPP1R3C PPP2R5E PRAME PRDX2 PRG2 PRKACB PRKAG2 PRKAR2B PRR7 PSMA7 PTK2 PTP4A1
PTPRN2 PTX3 PUF60 QPCT RABGAP1L RAC2 RASSF2 REEP1 REG1A RFC2 RFX5 RIDA RIGI RIPK4 RNF128 RNF167 RNF24 RRP12 RRP1B RSAD2 RTP4 S100A14 S100A7 S100P SAMSN1
SAP30 SC5D SCG5 SCGB1D2 SDC1 SECISBP2L SEL1L3 SELENBP1 SEMA3B SERPINB4 SERPINB5 SERPINE1 SFXN3 SLC12A2 SLC16A3 SLC19A2 SLC1A1 SLC26A3 SLC2A5 SLC39A4 SLC6A14 SLC75A1 SLC7A5 SLCO4A1 SMAD1
SOD2 SORBS3 SORD SORL1 SOX17 SOX4 SPARCL1 SPATA20 SRC SRI ST6GALNAC2 STK26 STOM STX1A SUMO3 SVIL SYT1 TAF9B TANK TBC1D9B TBX3 TCF4 TCF7L2 TCL1A TCN1
TFDP2 TFF1 TFPI2 TGOLN2 TM4SF1 TM4SF4 TM9SF3 TMEM158 TMEM45A TMEM87A TNFAIP6 TNFRSF10B TOB1 TOP2A TPD52 TPX2 TRIM22 TRMT5 TSC22D1 TSPAN1 TSPAN13 TSPAN6 TSPO TST TTK
TUBA4A TUSC3 TXNIP TYROBP UBE2J1 UBE3C UCHL1 UFM1 USP1 USP13 VAMP2 VEGFA VGLL4 VPS13C VSNL1 WNT5A XPNPEP1 YBX3 ZCCHC24 ZW10
